# TMEM60

Organism: Homo sapiens
Source: CM4AI KOLF21J CRISPRi Gene Perturbation Atlas, Harmonizome

Up-regulated genes (219):
ABCG5, ACP1, ACRBP, ACTL10, ADAM21, ADAM8, ADGRE3, ADGRF5, ADGRG1, ADRB3, AKR7A3, ALX4, ANGPTL6, ANXA13, AP3B1, APOC4, ARF6, ARMH2, ARR3, ATOH8, ATP2B3, AXDND1, B4GALNT1, B4GALNT2, BMP3,
BPIFB4, BTBD7, C17orf113, C22orf31, C9, C9orf57, CBX8, CCDC184, CCL5, CD79A, CDC73, CDHR4, CDK5RAP2, CDKL5, CDON, CEBPE, CFAP73, COX8C, CPNE8, CRYAA, CRYGN, CSAG1, CTXN2, CX3CL1, CYBB,
CYP4A22, CYSLTR1, DDIAS, DEFB1, DMP1, DRD2, EFCAB12, EHD4, ENO1, ERICH4, ERVV-1, ESPL1, EXOC3L1, EXOC3L4, EZHIP, FAIM2, FAM135A, FBXO40, FBXW8, FERRY3, FETUB, FGF10, FKBP14, FNDC7, FOXP2,
FPR1, GALM, GCM2, GLRA1, GLRA3, GPR179, GPR21, GPR55, GRM8, H2AC4, HABP2, HDAC9, HDDC3, HES3, HLA-DMB, HSF2BP, HSPA4, ICAM5, IFIT1B, IL18R1, IL1R1, IL21R, IL23R, INTS12, IP6K2,
ISL1, ISOC1, ITPKA, IZUMO3, KCND3, KCNE4, KIAA1210, KLHDC8A, KLK15, KRT3, KRTAP13-4, LCN12, LHX3, LMOD3, LYLDT1, MAP3K19, MAP7, MEF2A, METTL8, MKRN3, MYBPHL, MYOC, NEMF, NLRP10, NPIPB9,
NUP43, NXNL1, OCM, OR1D2, OR1R1, OR2A12, OR2AK2, OR7D2, OTOS, OTUD7A, OXTR, PCDHGA11, PCOLCE, PDF, PGAM2, PGR, PIWIL1, PLCXD3, PLET1, PLPBP, PODN, PRH2, PRSS37, PSKH2, PXDC1,
RBM24, RBMX, RERGL, RFPL2, RGL4, RNF222, S1PR5, SCN2B, SCNN1G, SELENOS, SERINC4, SERPINA10, SFTPD, SHE, SHROOM3, SIAH3, SIX1, SLC17A8, SLC26A9, SLC31A2, SLC35B2, SLIT2, SMG6, SMIM45, SMLR1,
SPATA46, SPDYC, SPINK9, SRL, SRSF11, ST6GALNAC1, STK11IP, STXBP4, SYT10, TBC1D28, TCTA, THAP10, TMEM191B, TMPRSS11E, TMPRSS6, TNIP3, TNN, TRAPPC3L, TRPC3, TRPM2, TSSK4, TXNDC8, UBQLNL, UBTD1, UCHL1,
UCP1, UIMC1, UPK3A, USP36, USP42, VWA3A, VXN, WDR25, WFDC8, WNT7A, XKR3, ZBED6, ZBTB17, ZCCHC24, ZFP14, ZIC4, ZNF132, ZNF143, ZNF436
